Gene set: AC-49-NG46_10uM
Species: Homo sapiens
Database: Harmonizome dataset NIBR DRUG-seq U2OS MoA Box Gene Expression Profiles
Description: Dose=10uM, Lonapalene, Lipoxygenase Inhibitors targeting ALOX5 (Novartis, 56237)
Link: https://pubchem.ncbi.nlm.nih.gov/compound/56237
Set type: drug perturbation
Association: gene-drug perturbation associations by differential expression of gene following drug perturbation
Measurement: gene expression by RNA-seq

Increased expression (380):
UPP1, SLC3A2, GDF15, TRIB3, RPL19, RPL3, OCIAD2, MRPL13, SQSTM1, RPL13A, EEF1D, RPS11, CCND2, KIFC3, ATP6V0B, EIF4EBP1, RPL12, RPL4, RACK1, RPL37, SLC44A2, RPS19, RPL32, MT2A, CHLSN,
CD44, FTL, RPS18, SLC30A2, NOP53, ITM2C, RPL38, IL18, RPL26, RPL29, RPS24, RPL7A, EIF1, SLC25A6, DDIT3, AVPI1, BEX2, RPL27A, TIMP1, UBC, VIM, RPL28, RPLP2, ATF4, HDAC5,
RPSA, RPL36, SPRR2D, RPL15, AUP1, FTH1, NUPR1, CD63, NBEAL1, PPP1R15A, RPS21, RPL35A, CYSTM1, ITGB5, LTBR, CDC42EP1, RPL31, SPNS1, ETV4, SUN3, RPS5, AEN, RSL24D1, DCDC2C, MT1E,
MYL12B, TMSB10, CDPF1, RPLP1, RPS12, PRDX5, RPL23, SLC16A9, MAGED2, RPS27A, LARP6, TNFRSF12A, MAFF, SLC1A5, RPL5, NGFR, AMIGO2, KHDRBS3, RNF39, SSR3, NDRG1, NPC2, TAGLN, UBALD2, BLVRB,
FRMD6, UBA52, FLYWCH1, SPHK1, BEST1, SLC6A8, PLK3, CEBPB, RPL22L1, SAT2, PPDPF, FN1, RPS8, SHMT2, PFDN5, EIF3D, PTPRF, RPL34, LURAP1L, SLC2A4RG, CCL3, EEF1B2, RPS3, PYCR1, EMD,
MDK, MAFG, RPL22, HLA-A, DGKI, EIF3L, CCL3L1, PHGDH, MMP3, HS1BP3, RPS13, DVL1, DLGAP4, HLA-E, EGFL7, NNMT, RBCK1, ESRRA, TSPO, SPRR2B, SERP1, RPS25, YBX3, SMIM29, GSTO1,
SERF2, NOAZFP, TMBIM6, C5orf46, PEA15, DUSP3, GRN, UXT, RPL9, ETV5, IMP4, ETNK2, GABARAPL1, WDR45, RPL6, ZNF593, NFKBIL1, PSMB8, MYC, PPP3CA, EIF3K, ANKRD1, RPL35, DNPEP, EIF3H,
BAX, RPL30, TRMU, SMAGP, MCRIP2, RPS27, TMBIM1, RPL10A, SSR4, KLF3, RPS3A, FLCN, TRMT61A, PQBP1, GPNMB, RPS16, RPS17, GLRX, RPS10, CST3, LAMA1, BBS7, RPS9, SFTPA2, RPS4X,
DHRS3, EEF1A1, TXNRD1, RPL27, RFTN1, CEBPG, MDH2, EXOSC5, SLC16A6, SAMD4A, TIMM44, VMA21, CCDC50, CCN2, PLXNA2, SLC67A1, INSL4, RPP21, TRIP6, FAU, TPT1, ATP6V1F, SERINC3, SLC16A14, ZNF598,
RSL1D1, GRINA, MFGE8, COPRS, COX5A, PHLDA3, ASNS, DUSP15, BAG1, AURKAIP1, OSER1, PLEKHB2, PXDC1, AREG, STX3, RPS23, ZNF433, GPR3, TP53, RPS6, APRT, TOLLIP, CXXC1, MGLL, ATP1A4,
COX6B1, HRK, MTHFD2, COMT, ARG2, RXRB, CLMB, CSNK2B, PFDN2, SCG5, EPHA2, OLAH, RPL18, CLIC1, CHST3, CTSD, NR4A1, IRAK1, PLEKHM1, RPL14, ZFP36L1, SESN2, UFM1, EIF5A2, FOSL1,
SOD2, NME1-NME2, NACA, QRFPR, RNF114, HMGA1, TNIP1, ATP6V0E1, MSX1, MCTP1, GLIPR1, DERL1, SIKE1, GPR176, PHACTR2, SLC29A1, TXNRD2, GSTP1, FBL, MAP2K3, NQO1, UNC119, DRC4, CTSB, EEF1AKMT4,
RPS15, CREBRF, CREB5, COQ8A, PRR9, SLC25A21, HPS1, SEC14L2, RPL36A-HNRNPH2, EXT1, IFITM2, SLC52A2, RPS29, MYL12A, ZNF114, KLHL24, NME1, COX4I1, MICOS13, OSGIN1, AMPD2, ITGA3, ATP2C1, TOP1MT, TNFRSF10B,
CIAO2B, RELB, CCNQ, JDP2, REEP5, SNX8, VAT1, RORA, CORO7-PAM16, MYO5B, CDH4, RABEPK, COX6A1, EML2, RFNG, IMPDH2, CASP4, NPDC1, SPANXA1, HMGXB3, TOM1, POLR3C, OSBP2, ZMAT3, TEAD4,
MAP1LC3B2, AIMP2, CCNB1IP1, VAMP2, RPL41, CAPN5, SNAI3, LPXN, CLCN7, CAMK2D, PAGE2B, ZNF496, RRAGD, BEX4, S100A6, MRNIP, RPS2, TMEM147, RUVBL2, RPS15A, CTTN, PREPL, CST7, KISS1, TRIM48,
SUCLG1, GSTM3, HDAC9, RPL37A, UBXN1

Decreased expression (382):
DHRS2, RRM2, TUBB4B, MAGED1, TPM1, BIRC5, STMN1, UBE2C, TUBA1B, HSPB1, TMSB4X, CENPM, HNRNPD, TK1, DTYMK, TFDP1, SDF2L1, CAVIN1, TPI1, VPS72, CDKN3, CDCA3, EDN2, PDZD2, SIVA1,
TUBA3C, PIMREG, UCP2, HSPA1A, AP1M2, FADS2, MARCKSL1, HNRNPAB, SCD, DHCR24, ERG28, BMP4, REXO2, MXD3, AURKB, CALM2, PSRC1, CXCL14, TACC3, AP2M1, TOP2A, TPX2, SERPINH1, NAA38, ASF1B,
AURKA, KIF20A, MMP24, TUBG1, PTMA, FDFT1, CDKN2C, FUS, EWSR1, MCM5, PDLIM1, PFDN1, XRCC6, MCM3, DYNLL1, MAB21L4, SFPQ, KRT75, COX8A, ARHGEF39, TUBB6, LOC112694756, ENO1, CCNF, MRPL30,
CDK2AP2, PGK1, TROAP, TUBA1A, NF2, ARF5, PIF1, DHCR7, FEN1, FSCN1, KIF2C, CPA4, CHD4, CNPY4, PCLAF, MELK, COMMD4, KIF22, GINS2, JPT2, CIRBP, ILF2, ZNHIT1, SNRNP25, TUBB,
KIF18B, HNRNPA2B1, ATOX1, HDGF, KCNJ3, NDN, KRT8, PGP, JPT1, CDCA8, MCM7, CLDN4, CRELD2, TNNI3, COL1A1, CENPF, ARL6IP1, RRP36, CSE1L, CCDC167, CENPA, POLR2L, CENPO, CBX2, KPNB1,
NUP62, SRSF3, YWHAQ, SACK1D, EIF5AL1, DNAJA1, TRAPPC1, MKI67, RBM3, IFT22, FASN, RTL8C, SLC25A1, DNAJB1, LSM4, KIF4A, HNRNPDL, TBCD, DBNL, DNAJC9, NCAPD2, EDARADD, SRSF7, ANXA2, NT5DC2,
VCP, WNT11, CAPNS1, ERH, ANP32A, APLP1, SRSF9, UQCC3, PLCXD1, RBM14-RBM4, GSTM4, SRSF2, NEDD8, POLA2, GPX1, DNAJC5, HJURP, CENPX, MRFAP1, NPPB, CKAP2L, C1orf122, THY1, LMNA, RAB8A,
DGCR6L, ARLN, SKA2, MVD, TUBA1C, LAMA5, NDUFAF8, MRPS7, CDCA2, CCNE1, NES, USP5, DNMT1, SH3D19, CNOT9, GPC1, MCM6, RAB7B, KIFC1, SNX17, MYBL2, HSP90AB1, S100A10, TMEM37, NOL12,
CALM3, CXXC5, BCL2L12, NUCKS1, CDC20, HNRNPM, FIS1, FES, STRA6, ITGAE, RNF187, SUPT16H, BABAM2, GAMT, HSP90AA1, TYMS, GNAI2, PEF1, IDH2, ROGDI, TEDC2, DLGAP5, BUB1B, CCDC24, ARF3,
ESYT1, RPN1, CYREN, PGRMC2, SPAG5, SAFB, HMGCS1, CLPTM1L, RBM8A, SREBF1, S100A2, SNRPN, KRT80, SAC3D1, RAN, HR, USB1, GSN, STIP1, CYB5B, HAUS8, GADD45B, ZCCHC17, ANAPC15, RHNO1,
NIPSNAP1, YWHAH, CALM1, RAB15, MSMO1, SYNPO, MRPS11, MYL6, CALR, ZWINT, SPATA33, AKR7A2, PDPN, HMGB3, PSMC3, IWS1, DCTN3, IGFBP5, KPNA2, NPLOC4, PIKFYVE, SOAT2, FAM111A, SF3B5, PPP1CA,
PDXK, TPGS2, PHKG2, RUVBL1, CCNB1, KIF23, CCNB2, L1CAM, HNRNPA3, ALDH3B1, NCAPG, C1QTNF12, B9D1, CRABP2, TNNT2, FSTL1, KREMEN2, CDKN2D, FOXM1, HSD17B10, LPCAT3, AKIP1, SLC12A7, MRPL20, MN1,
LFNG, COG4, LSM7, LMCD1, CRIP2, MICOS10, LAMTOR4, MSRB1, PLEKHG3, OAZ1, NUDT16L1, FXYD6-FXYD2, LUC7L, PLK1, RBM10, BORCS8, ESPL1, EPHB3, DAG1, PPM1G, LMBR1, NUDT18, GTF3C5, FOXO6, EEF1A2,
TTF2, NRM, EIF4E2, SNRNP70, LOXL1, PDLIM7, FADD, TMSB15B, PKM, ANAPC7, DYNLL2, PSMC3IP, ATP6V0C, ARF1, SPTAN1, ELAVL1, KNSTRN, DEK, CKAP5, CTXN1, TUBB2A, LAGE3, TRA2A, HMMR, CDK1,
TGFBI, SET, AP2S1, CNN3, LACTB, EIF4G2, HSD17B4, PPP2R1A, AKR1B1, UBE2L3, ZNF467, ANKRD2, RHOA, ANXA6, MRM2, MAGEA1, NONO, HDGFL2, TBCB, ACO1, PCBP1, RBM15B, TCF19, GAS6, ZDHHC12,
ERCC6L, MTHFD1, MPP2, PPP1R14B, MORF4L1, MGME1, DNAJC8
